GSE199606_1_v_4_csf2_mouse
Mus musculus (genes given as human orthologs), Harmonizome dataset RummaGEO Gene Perturbation Signatures

ko 0h lung sex female strain c57bl/6n untreated time (h) 0 csf2ra / cells vs ko 12h lung sex female strain c57bl/6n treated ricin time (h) 12 csf2ra / cells (RummaGEO, )

Study: GSE199606
Link: https://rummageo.com/term-search?q=GSE199606
Set type: gene perturbation
Association: gene-gene perturbation associations by differential expression of genes across RNA-seq samples from NCBI GEO
Measurement: gene expression by RNA-seq

Increased expression (1435):
SKIC3 NKTR SF1 MVP POLR1A SLC9A8 ZNF827 SGPP2 MPHOSPH10 GDNF FASTKD4 MED19 TRIM16 TRMT61A NT5C2 FAS TMA16 IER3 SRSF1 RHBDL3 OXNAD1 CDK12 SLC4A1AP CYP27B1 ICAM1
PTBP1 ALPL MARS2 RPS6KB1 MRPS7 SBNO2 KPNA1 ZSWIM6 COQ8B SMCR8 PDPK1 HSP90AB1 DCP1A PHC2 MTMR4 APOL6 DIMT1 FBXO34 NFYB RBM27 EZR ACSBG2 RAP1B PTGES ACP4
SLC25A3 RAB11FIP1 TDG GPRC5D COPS3 ZNF462 FUOM BDP1 CECR2 UMPS ENTHD1 ARIH2 IL4R LGALS3 NUDT18 SNRNP48 UCHL3 PARP8 FRAT2 ELOVL6 H1-2 LRRC59 CSTF3 EGR1 TNFAIP2
PREX1 A3GALT2 MAPK6 GLIPR2 RABGGTB LMAN1L FGD3 NOL8 TTC9 BRIX1 RCAN1 GNAT2 UTP14A SPRY1 CFAP53 IKZF4 AFF4 ADAMTS16 LEO1 RASSF6 RIC1 MAML1 ACTN1 TOX4 WDR46
NAA25 NIFK ADAMTS4 NOC2L LRRC41 TRIM39 TANK ELAC2 FOSL2 CLU MYBBP1A DDX47 NUCKS1 FAM13B RPS6KA3 MORC3 SLC41A2 CDKAL1 ZCCHC7 TTC39B SMAD3 INO80 AATF HNRNPU UBE2N
TNC KLHL26 PGK1 SLC6A4 ZC3H4 RASA2 ZNF639 ARFGAP2 SCEL FASTKD5 FTSJ3 FILIP1L TRMT6 ZNF513 HSPBAP1 ZSWIM8 CHD1 NSUN2 UTP4 DNAJA3 PLK3 NUPR1 THOC1 ADM TIA1
QRICH1 ZFX SRSF10 ZHX2 CPEB4 PUS7 RAB3GAP1 INPP4B HACD2 ACBD3 WDR75 TNFRSF9 CPSF2 BIRC2 TSHR RRP9 PAK1IP1 AHCTF1 SUPT3H TTI2 LHFPL2 PTGES3 XRCC6 HSPA9 CREM
SUCLA2 PLAGL1 MBOAT1 PGLYRP2 AKIRIN2 SLC7A6OS UCK2 C6orf62 ATF1 SDAD1 PPEF2 SLC6A14 NEDD9 DHRS9 CCDC120 CAND1 FOXN2 ZMYM1 SPECC1 FSAF1 SRRM4 KHDC4 TBL3 RESF1 XK
PIK3C2A TNIP1 MRAP COG3 WSB2 ZNF654 IFRD1 GFER PPP1R13L PTRH1 PICALM SNX10 THUMPD1 CHD2 PIP5K1A AFAP1L2 ACLY PTPN14 PDCD6IP WDR70 YTHDC1 SLC26A9 SRSF2 UBAP1 TCERG1
FOS AEBP2 GNL2 RIMS4 WDR5 RSL24D1 RAB8B METTL3 IDH3A UTP15 PPP1R15A STRBP FAM53C NFYA RBM34 CLMP SHC4 ORM1 DDX10 P2RX5 STX11 RASGEF1B OTUD1 MRPS18B PCGF6
IMP4 MEDAG TSC22D2 WDR77 SELENON CREB5 GNL3 ANKRD17 NFKBIE EIF5 PPP6C SHB OMP KPNA4 DESI2 CYP4F22 USP39 CSRNP1 CDC73 EIF4H RANGAP1 NDUFAF4 BTG2 CFL2 EIF4G2
TIAL1 RNF19A NOL12 ABITRAM NRG1 PYM1 UQCRC2 MAPKAPK2 RGS8 MCMBP ZC3H12C SKIL NUDCD1 CTPS1 MDN1 HNRNPC ZNF445 RUVBL1 RNF169 MON2 THADA PPRC1 NUP54 TIMM50 ZFAT
TMEM171 NOL10 MFSD2A WDR12 MRM3 U2AF1 NAP1L1 MMP19 RRN3 PCF11 CLOCK KAT5 CSTF1 EIF2AK3 PTCD3 CRY1 CALR CCNL1 RNF11 ADIG ICAM5 POGK SLC5A3 ETF1 KPNA3
SHROOM3 PARP3 ARIH1 SGK1 DNTTIP2 HAUS3 KANSL2 RNF111 RRP8 SLC25A25 WIPF2 PIEZO1 TARS1 G3BP1 SFPQ CYCS MAP2 XPO5 TXLNG OSBPL5 RNF2 CYP7B1 TIMMDC1 DHX9 SLC15A4
MUC4 CBL NCOA5 TCEA1 FAM168B USP54 UTS2R ODC1 TAF4B TPCN2 ZNF263 CD44 NRF1 EGR4 PRSS56 PHLDA1 TANC2 DUSP8 ECHDC1 SEH1L TJAP1 RELB SOCS3 TUBB4B HIVEP1
CCDC25 MECR OGA RBBP8 LIF HNRNPA2B1 DDX18 PWP2 TARDBP RHOU CXCL12 EIF2B5 UBXN4 SRXN1 SET ABTB3 RBM25 PSMD12 SNX30 DOT1L PLIN2 CCT7 KRI1 DTX4 NFKB2
TXNRD1 SENP2 MOB1A ZPR1 FIP1L1 MRGPRG BRD4 ABHD17B ISG20L2 URB1 WDR55 UTP18 NOP14 ZNF474 SLC26A1 TOP1 NFAT5 PRPF31 SCYL3 BCL6 TRIP11 SERTAD2 KDM6A NOCT DCAF1
MRPL33 RCL1 ANXA1 CXCL16 IMMT CAD RUNX1 ZNF507 SRSF11 DBI PPA1 PLEKHM2 PRR5L IBTK NT5C3A ZNF18 PARD3 PALS2 SUGP2 ANKRD13C FBXO33 CP PWWP2A NEK6 ELL2
DLST TFE3 NDUFAB1 DNAJC25 FNDC3B CLDN7 ERCC6 TBC1D2 RAPGEF6 ZBTB21 PHRF1 ZNF281 NUCLEOLIN BYSL C11orf68 BCLAF3 DDX21 SMNDC1 DNAJC21 SBNO1 NTMT1 MTPAP CLDN2 PSME3 SEPHS2
HK2 USP38 TPP2 PWP1 RELA PAPOLA F2RL1 LRRC63 TNFRSF12A PRTN3 TRMT13 ZC3H15 EIF2B3 ATR SOCS4 ANTXRL TMED5 MORC2 MEX3C TES HOXB9 SDE2 SHMT1 MTF1 KRT23
MCEMP1 EHF AEN GADD45G USPL1 FAM193A PLK2 PUM1 PARD6B RNF19B HSPH1 PA2G4 TYRO3 ING3 ZNF207 AKAP4 TENT2 PDCD11 DENND3 THAP1 RANBP3 NRBF2 XAB2 DMXL1 PNPT1
SLC7A6 SGF29 H3C1 CAMK2D USP6NL LIPH MTERF4 KMT2A ALKBH1 CCNYL1 ZC3H7A SCO1 JMJD1C LRIG1 IRGQ MRPL21 TASOR2 RASL11B DUSP6 TRA2B CSE1L KLHDC4 PNO1 AVPR1A MTNAP1
PADI4 AMMECR1L CYLD HNRNPAB WDR26 CNOT4 TRIP12 GMEB2 CCNL2 DDIAS CLPB ALDH1A3 HSPA5 HDGF PUM2 HSPBP1 MSH6 BTG1 TBK1 MRPL32 NT5M NFKBIA LRG1 BTAF1 CFTR
UBE2G2 GRM3 RRAS2 FAF2 RND3 SPRYD4 ZDHHC13 IL13RA2 FARSA RIOK3 NFKBIB HEATR3 SMOX RARS2 PPIG ZMYND19 BAZ1A EPHA4 KRR1 DDX50 MCL1 ATAD2B STK17B TGS1 NOLC1
HS6ST1 ZNF143 TAF5L NUP98 HNRNPH2 MOGS MICU3 NOP2 FGG PIGN LUC7L PRPF38B DNAJC2 SPAAR PTGS2 H1-4 NAA20 USP15 PHLDB2 USP24 SYNCRIP SNRNP35 DUSP11 WSB1 JUN
MCTS1 PLPPR5 XRN2 UBR5 NFX1 GGCT CHUK SGMS2 GRWD1 PDSS1 HOMER1 NOP9 SLC7A11 MMACHC TFG CELF1 TMEM151B UBE2D3 ENC1 PIKFYVE EDRF1 BATF QTRT2 TP53BP1 MFSD6L
KMT5A DHX15 HYOU1 YTHDF1 KDM2B ACOT9 STIP1 KCTD3 ANKRD28 NOP56 SRRT REXO2 CUL3 DDX24 ITGB6 MMP20 EFCAB3 PPP1R10 ASB4 ZNF221 GFPT2 ADNP2 ZNF787 ZNF407 EXOSC3
POLR1E PKNOX1 RCCD1 CPEB2 RNGTT FARSB CREB1 HADHA ZNF592 NUDT4 HBS1L PHTF2 DESI1 LMTK2 CCN1 PC GMPS NASP RND1 NMD3 ARL4C RRAD PUS7L ZKSCAN5 IER5
TALDO1 ABHD16B RPS27A DCDC2 BCL10 ZC2HC1B ABCE1 WHAMM EED CCDC86 ZC3H18 VMP1 ITPKC DIAPH1 TIMM10 FAM185A MTHFD1 LAMC2 CA13 CSNK1A1 TASP1 ATG16L2 FYRD1 ATF4 NFKB1
MICALL1 EIF4E CTU2 XBP1 CLINT1 GPBP1 AURKC FASTKD2 METTL2A NUP153 IGF2BP2 SMC5 BPTF SLC20A1 RAD18 ZNF236 RUFY3 NXF1 ALPK2 EIF5B C1QBP PPP6R3 CISH TUT1 MAK16
FBXO38 ABL2 IL1R1 NEURL3 DIDO1 DDX27 USP1 AFG2A H3-3B TNFSF15 NOD2 ERCC6L2 UBA5 AQP4 ORC2 PLAA ZNF593 BTBD9 LAP3 PPP1R11 PDHB THG1L CLPTM1L URB2 ASH1L
YRDC SCYL2 RNF4 RBM26 POLR3E ARID5A PATJ PLPBP EPS8L2 NIP7 CCRL2 DNAJC13 FUBP1 CWC22 LARP7 CLASP1 CRKL MRPL15 AGPAT2 SMARCA5 HSPD1 XPNPEP3 ZNF280D NUBP1 MARCHF7
NCDN GABPB1 ABCB1 METTL16 EPHA2 ELF1 RAF1 THRSP SLC25A1 CDC5L ENDOV FAM110B CLCN5 DNAJC15 RAD23B UBE2QL1 GADD45B SUSD6 INTS13 DIS3 FITM2 RGS16 NFKBIZ SRSF7 HUWE1
AFTPH GALE GEMIN5 DNAJC11 MPC2 HNRNPM LANCL2 FBXW11 KCNJ11 WDR33 FAM167A IPO4 MIMS1 DLD ZBTB17 ACSS2 CDK2AP2 KATNA1 PRDM2 EXOSC10 TPR LTV1 CLPX SLC26A4 POLR1F
RELCH KLF5 RETREG1 CHCHD4 H3C13 HEXIM1 EMX2 LAS1L DPP9 OSMR MOB3C PPP4R1 SLC2A1 PTPRN PLCXD2 CAPZA1 SMG5 GPATCH4 CHAMP1 UTP25 USP34 NAA15 PPARG SH3PXD2B FAT2
BDNF LRATD1 ARF4 HBEGF HSPA4 SLF2 EIF3A U2SURP SRPK1 ARID5B WDR4 BNIP1 PATL1 LMNB2 FLRT3 MAFK LRCH3 SETD2 ANKLE2 TREX1 PDE12 GJA1 BCAR1 DUS4L GCLC
DDX54 CYP26A1 ESF1 NUP35 RNPS1 DNAAF5 RSF1 SUCO RARS1 ZNF202 TSR1 RAP2B ELF3 TDRD7 PDS5A SF3B1 KANSL1 ERI1 DDX56 MED7 ZSCAN22 MRPL38 ARFGEF2 PTH1R ITGA7
ZMYND15 RBM19 BMAL1 USP16 AHCYL2 ASAP3 PSPC1 EIF2S1 CHORDC1 TMEM62 VPS37C AREG PPP4R3B RBM5 SPATA32 ZNF217 PPP4R3A ACCS CD80 EEF1E1 SPON2 THOC6 HNRNPA3 MAP3K14 SENP1
ZFP36 MAP7 ZBTB24 CDCA4 STX6 PGD PTP4A1 SOD2 GSPT1 ZFP62 SPMIP1 RPL7L1 AXIN1 ITIH1 TTC23L ERRFI1 RBPJ REST MRPL17 DIABLO MRPS27 DDX5 TRAPPC10 LRRC8D POLDIP3
SDF2L1 SERTAD1 C11orf96 ARRDC4 ZZZ3 MARCHF5 GC BCL2L13 USP48 TSTD2 GNPNAT1 PDE1C SIMC1 WRAP53 KRT25 NEMF CCT8 BRWD1 POLE4 LITAF PFKFB1 RNF149 RTN4RL2 CD101 PPM1G
SYT12 CHTOP GTPBP4 PTBP2 DYNC1LI1 ME1 TUBB6 MYC OPTN PSMD14 SSB GRPEL2 PIWIL4 DUSP5 PRMT5 GBF1 TUBA1C APOO MED13 KRT8 EID3 TGIF2 FOSL1 TMEM135 CCT4
SRFBP1 RLF MYD88 DTX2 WAPL NPAS2 NLE1 B3GALT6 HECTD1 FAM110A PKP2 ELAVL1 GPX2 DMBT1 ARFGEF1 TRIM17 RHOBTB1 DCAF13 POLR1G GFM1 THUMPD3 DDIT3 BCL3 TIMM9 ANKHD1
MLEC NPLOC4 HAPLN3 GMNN ATXN2 ZNF800 DDX31 DDX39A LBHD2 RAB20 CLIP4 USP43 DDX20 ZNF638 EIF3D SACK1G DHX33 STRAP PRMT7 CDV3 LENG1 MDM2 EARS2 EPC1 MRPS6
MRPL19 ANKRD1 GSR PBDC1 OSGIN1 CNOT2 TRPC5 COG8 SLC16A1 EAF2 TMEM11 SLC4A4 PPP2CA ITGAV OPA3 AARS1 ZNF655 RIOK1 STAT3 NAA50 UNC119B GOLPH3 PTP4A2 FBXW10 MED12L
SNRNP40 TECTA USP7 PGS1 GSE1 CNGA4 KPNB1 WDR74 NOL9 HSPB8 RAB3GAP2 RALGAPA1 NPPC FASN CCT3 RNF122 INKA2 HSP90AA1 RIN1 DHX36 ENTPD3 CDK17 STEAP4 ISG20 NPM1
PBX1 TRAF1 PDK4 NAIF1 YTHDC2 ALG8 URGCP PRMT3 CCAR1 FOXJ3 RHBDF2 DIAPH3 GNA13 ZC3H11A APPBP2 NSD2 BHLHE40 NAA16 DUSP16 RASL11A ZBTB11 TOMM70 POP1 IER2 YTHDF3
TIMP1 DUSP10 REL TFAM TTC27 IWS1 HEPHL1 RPF2 DNAJC5 RLBP1 DYRK1A TIMM44 NFYC WDR43 RPP38 PSTPIP2 SLTM SF3B3 TGM1 ADSS2 MRTO4 DCLK1 TMEM120B LCT CRELD2
ADAM17 DNM1L TRIT1 RBBP6 SOWAHC PSMD2 H2AC4 SAE1 IGSF9B SUPV3L1 AIMP2 GDA SNTB2 ATP11B ASCC3 PRKCI NOC3L FAT1 PPAN PUS1 JUNB ZNF184 PAK2 EBF4 TAB2
SUZ12 IL6ST RADIL MRPL54 FH TCP1 MAST4 SGPL1 HPX INTS6 IPO5 SEC24A POLR1B USO1 LMBRD1 TAF1D ZNF672 ANGPTL8 HIF1A PAX8 MED27 TRIM28 PTPN1 RIPK4 CSF1
IVL RANBP2 CTR9 ZSWIM4 MGA AGPS GMEB1 CPSF6 POLR2M SH2B2 SRSF3 RYBP TNFSF14 GDF15 ZNF609 MUL1 ZFR MTMR1 EIF2S2 USP10 ZBTB10 IPO7 RRP15 THBS1 FOSB
MSR1 LELP1 CEBPZ MTHFD2 LARP4 RSPRY1 KRT36 GPATCH2L CHKA PEX13 BCLAF1 BORCS5 EPRS1 SLC25A51 NOPCHAP1 TNFAIP3 IL1B HSD17B7 RHOF FZD5 PPID DONSON MEMO1 IL11 DPH5
TAF15 MALT1 MTERF3 HEMK2 HEATR1 ERCC2 PSD OXTR CCNJL CCT2 AZIN1 OFD1 ARSI DHX30 SLC12A2 TBC1D14 EXOSC2 PAPOLG SPTY2D1 SCAF8 TNFRSF1B ZNF821 CSNK2A2 LYST PRPF6
SLC39A14 PGAM5 RICTOR TOM1L2 HES1 TRIB1 PRELID3B HMGXB3 EPC2 KRT19 RBM6 PDE4D MTNR1B GTF2F2 CAPRIN1 SNRPD1 TNFRSF10B RBM47 SMG1 SECISBP2 KDM5C FAM124B XPO1 EIF4A1 LATS1
PKD2L2 DNAJB11 MIOS FLVCR1 SEC16A FBL INTS2 RNF39 LDHA AMPD3 BDKRB1 RRP12 DRC1 WASHC4 ZNF451 TAB3 EGR2 PKD2L1 WAC ADAMTS3 NUAK2 YTHDF2 NPPB FAF1 PNRC1
TLK2 ABCC1 CCT6A UTP20 TUFT1 WDR36 ZNF784 ACACA FBXW4 HIVEP2 MAFF EFL1 PPP4R2 AQP6 TRAF2 BMS1 SELE BAIAP2L1 SPIRE1 PSMD11 EPN3 PAPSS2 NHSL3 ZNF746 GDPD2
DARS1 TNIP3 CDKN1A GTF2E1 ACSM1 NKRF RSL1D1 CPSF7 ABRAXAS2 NUP50 PHLDA3 PPP2R2A GLS SQSTM1 TAF1A SLC2A6 ICE2 KLF6 ATF3 ABTB2 ZNF335 SLC4A7 NABP1 ORC3 PTPN2
UBA6 LRCH1 IARS1 PRKD1 PTPN23 METTL1 BEND4 HNRNPF ZBBX IRS2 PUM3 NOP58 FBXO28 LARP1B CH25H RPL12 TMPRSS7 SRSF6 RRS1 ABI1 LEMD3 SPRY2 CCNT1 ISYNA1 PARP4
OSBP NFIL3 BMP2 PAPOLB PIM1 KRT18 MRPL3 NOL11 FOXS1 SMYD5
